Organism: Homo sapiens
Source: Harmonizome dataset LINCS L1000 CMAP CRISPR Knockout Consensus Signatures
Set type: gene perturbation
Association: gene-gene associations by differential expression of gene A following perturbation of gene B
Measurement: gene expression by L1000 assay

Increased expression (250):
APOD, TFPI, RPS4Y1, ADH1B, SERPINF1, SPARCL1, COL15A1, FABP4, BCHE, MGP, DNAJA3, ABCA8, TGFBR3, KDM5D, COL3A1, NPY1R, A2M, MYBPC1, CP, SLC24A3, PMP22, DCLK1, C1S, GNAI1, CHRDL1,
AMDHD2, SETBP1, C3, CFH, SLC39A6, NFIB, AKAP12, PROM1, TENT5A, ALDH1A3, IFI44L, DMD, OGN, ASPN, IGF1, NID1, FCGBP, PALMD, PLTP, CTSK, LAMA4, SPON2, PDGFRL, COL14A1, MTUS1,
MFAP4, CXCL14, RGS5, LUM, ADIPOQ, CYP4B1, REV3L, PLA2G2A, OSR2, MSX1, MPDZ, MAOA, DES, CYP1A1, SACS, PDLIM3, SEMA6A, LMO2, ISLR, AZGP1, SASH1, SUB1, SERPING1, DUSP5, TBX3,
NOTCH2NLA, ANXA5, EPS8, FBLN2, IRS2, MX1, KCND3, ARHGAP29, C1R, SYNM, LAMA2, OLFM1, SPRY1, SOX11, PCSK5, CCL19, KANK2, ZCCHC24, ECM2, RAMP1, LHFPL6, EIF1AY, SSPN, PLEKHA5, DCN,
TRIO, ZBTB35, MT1E, AKR1C2, MEOX2, CD99, METRN, ITIH5, SORBS1, NR2F2, SRPX, SERPINA3, LIMCH1, ITM2A, ANKRD10, GABRP, ANOS1, IGF2BP3, HSD17B2, SPARC, ABHD3, POSTN, ELOVL5, COL6A2, ITGA7,
ARHGEF6, RET, ABCA1, DDX3Y, SETD5, PLXDC1, DPT, FGFR1, AKR1C1, SFRP1, ZBTB16, AHNAK, HSPB8, CYP26B1, TSPYL5, TBC1D9, EGR2, ADAMTS5, TCIM, PLOD2, CLEC2B, ISG15, TNC, WWTR1, CCL8,
CDO1, CD93, P4HB, NOVA1, THBS4, CAV1, NBPF10, LY6E, SYBU, SFTPB, SCGB2A2, TMT1A, LAMC1, MFAP5, RBMS1, FRY, YBX3, IFI16, ALDH1A1, NEAT1, EGFL6, COPS7A, CSAD, TCTA, SAMD4A,
SELENOP, ST3GAL5, KLHL41, RBPMS, RYR1, RGL1, FGF13, STARD13, HMGCS1, COL1A1, CPM, ETNK1, ASPH, STAB1, AHR, PTK2, INSR, MSMB, EEF1A2, ELK3, CD302, GOLGA8H, DRC9, TMEM100, SCUBE2,
SSBP2, TASOR2, TSPAN13, MATN2, SLC43A3, CCL2, MXRA5, RUFY3, MPZL2, HHEX, SLIT2, GPRC5B, PNISR, PTP4A3, PTPRM, WDFY3, HERPUD1, PLPP3, CES1, MIR22HG, CALCA, DAPK1, ATP1A2, MAN2A1, SCD5,
PIR, KRAS, PLAT, IGFBP1, SNX1, ARHGAP12, TCF12, CTSH, VAMP1, OPHN1, IFI27, ADH1C, RTN1, SYNGR3, TENM1, HS3ST1, HOMER1, ZCCHC2, PPIC, CYP1B1, FHL1, REEP1, AGAP1, CHI3L2, TNFAIP6

Decreased expression (250):
S100A8, MAP7, AOC1, CEMIP, CHAC1, MAL, HTRA1, ATP6V1D, FOLR1, CALB1, EVI2A, ADD3, ADM, S100A12, LCN2, AUTS2, SORL1, TP53I3, NEBL, CD200, CD9, SPINT2, ID1, KLK10, MGAM,
H2AC6, P3H2, MMP12, SMC1A, FERMT1, TARP, PPBP, ALCAM, HBD, RRS1, PDZK1IP1, CEACAM6, BCL2A1, ALOX5AP, FCN1, TREM1, CA12, H2BC5, CYTIP, EIF2S3, PI3, HSD11B2, NOX1, SIRT3, S100A9,
FGFR3, INHBA, EIF5A, RBM34, SKAP2, BCL11A, STXBP2, VAMP8, SUPV3L1, LXN, ANXA3, GCA, CLC, UPP1, NPTX2, DACH1, HMGCS2, FXYD2, VIL1, EREG, PIP5K1B, LEFTY1, TADA2A, CTNND1, CDA,
CDC42EP3, MPO, ICA1, RHCG, CTSD, GSTO1, LBH, DPEP1, STON1, POLR2I, CNN2, SLPI, TRIM29, ZNF586, IPO13, SLC17A3, PTPRO, CLDN10, JCHAIN, CD52, PAK1, ALDH3B1, PFKL, SLC39A8, BAMBI,
ACAA2, EPS8L2, ATP10B, ZDHHC6, GALNT3, CEACAM8, CTSS, BIK, AREG, CYBB, CLIC3, KLK1, AHSP, SLC2A1, GGPS1, ACSM3, EPHA1, ALAS2, BSG, IFITM1, HBB, LTA4H, TPM4, SLC7A7, NFE2,
MICAL2, SERPINB1, PRSS21, SPOCK2, SORT1, CDH17, AMIGO2, AURKB, IVNS1ABP, EAF2, TST, PGAP2, LSP1, KRT8, RNF43, PF4, CEBPG, QPCT, NLRP2, TGFB1, CNOT4, DEFA4, RAB11FIP1, SPINT1, CLTB,
SLC12A2, LYPD1, SPRR3, AVEN, BLVRB, SLC4A1, ERAP2, DSP, RCBTB2, MMP8, BGN, BPI, KCNN4, ZDHHC4, STYXL1, INAVA, ACP5, LTBP1, CD38, CD48, NCF2, LCK, CUBN, FSTL3, STAT4,
ADGRE5, ATP8A1, GNG4, PSMF1, MBOAT2, C21orf91, SMG7, GSTP1, CTSZ, PLEK2, SH3YL1, CXCL3, ZNF665, PRUNE2, FGGY, ZNF91, NPIPB3, GATA6, HMBS, PODXL, GATD3, PTK2B, PSEN1, PLXNB2, C1GALT1,
GALC, CEACAM5, SELL, NRXN2, PRKCI, GTPBP1, IFITM2, THY1, IL7R, CXCL12, CST1, TIMM9, ADGRE1, COX7A2L, CHGB, DGKA, PHLDA1, NDRG1, CCNA1, DACT1, MSMO1, LCP1, ADARB1, ZBED2, LRRC15,
SLC47A1, HPCAL1, ANO10, GPX2, SULF1, CYP4F3, S100P, MUC16, SCNN1A, DNTT, TCIRG1, PCYOX1L, SDC1, UCHL3, FST, ALOX15B, CDX1, QPRT, NPTX1, ACTN1, RWDD2B, AGPAT1, DEPTOR, ARG1, MAP2K6

Gene set: RAVER1
ribonucleoprotein, PTB-binding 1.  (NCBI Entrez Gene Database, 125950)
Link: https://ncbi.nlm.nih.gov/gene/125950
